Organism: Homo sapiens
Source: Harmonizome dataset LINCS L1000 CMAP Signatures of Differentially Expressed Genes for Small Molecules
Set type: small molecule perturbation
Association: gene-small molecule associations by differential expression of gene following small molecule perturbation
Measurement: gene expression by L1000 assay

Increased expression (26):
IGFBP5, EGR1, ST6GAL1, SFRP4, 1060P11.3, CLPX, FGB, CILP, FGG, RHOB, CSRP2, SFRP1, DUSP6, THBS4, VTCN1, SOX2, ID4, HOXC6, MEIS2, VCAN, CCN2, DCN, MTUS1, PLPP3, FLRT2,
NPY

Decreased expression (21):
- CCND1 (cyclin D1)
- CDKN1A (cyclin dependent kinase inhibitor 1A)
- COL3A1 (collagen type III alpha 1 chain)
- DNAJB1 (DnaJ heat shock protein family (Hsp40) member B1)
- FCGBP (Fc gamma binding protein)
- FOSL1 (FOS like 1, AP-1 transcription factor subunit)
- GATA2 (GATA binding protein 2)
- GATA3 (GATA binding protein 3)
- HLA-DQA1 (major histocompatibility complex, class II, DQ alpha 1)
- HSPA8 (heat shock protein family A (Hsp70) member 8)
- ID1 (inhibitor of DNA binding 1)
- IL32 (interleukin 32)
- LGALS4 (galectin 4)
- LIMCH1 (LIM and calponin homology domains 1)
- MALL (mal, T cell differentiation protein like)
- PIK3C2B (phosphatidylinositol-4-phosphate 3-kinase catalytic subunit type 2 beta)
- PLK2 (polo like kinase 2)
- RPS4Y1 (ribosomal protein S4 Y-linked 1)
- SNAP25 (synaptosome associated protein 25)
- SPP1 (secreted phosphoprotein 1)
- TENT5A (terminal nucleotidyltransferase 5A)

Set: BRD-K68065987_MK-2206_BT20_3_h_0.04_um
